Organism: Homo sapiens
Source: Harmonizome dataset Carcinogenome Chemical Perturbation Carcinogenicity Signatures
Set type: small molecule perturbation
Association: gene-small molecule perturbation associations by differential expression of gene following small molecule perturbation
Measurement: gene expression by L1000 assay

Increased expression (30):
MAMLD1 SSBP2 TBX2 SH3BP5 SNAP25 PEX11A BAMBI CETN3 SIRT3 GARRE1 SNAP91 MRPL23 PGGHG COQ8A BOLA1 CADM1 ABL1 RIC8A TLCD3A ATP6V1G2 DECR2 SASH3 ACAA1 NEDD8 CCT6B
NUDT6 DEAF1 RRS1 DNM3 STMN2

Decreased expression (18):
- KIF14 (kinesin family member 14)
- TNIP1 (TNFAIP3 interacting protein 1)
- PRPF4 (pre-mRNA splicing tri-snRNP complex factor PRPF4)
- BASP1 (brain abundant membrane attached signal protein 1)
- TMEM268 (transmembrane protein 268)
- TSTD2 (thiosulfate sulfurtransferase like domain containing 2)
- FKBP15 (FKBP prolyl isomerase family member 15)
- RAI14 (retinoic acid induced 14)
- PSMB7 (proteasome 20S subunit beta 7)
- KCNK1 (potassium two pore domain channel subfamily K member 1)
- ATP6V1G1 (ATPase H+ transporting V1 subunit G1)
- USP3 (ubiquitin specific peptidase 3)
- TOR1B (torsin family 1 member B)
- ACTG2 (actin gamma 2, smooth muscle)
- CEBPB (CCAAT enhancer binding protein beta)
- RFK (riboflavin kinase)
- IGFBP7 (insulin like growth factor binding protein 7)
- CDCP1 (CUB domain containing protein 1)

Gene list: CRCGN016_MCF10A.TP53.M_24H:K19
cresol 99.69 um perturbation at 24 h in MCF10A.TP53.M (Carcinogenome)
